Organism: Homo sapiens
Source: Harmonizome dataset GEO Signatures of Differentially Expressed Genes for Viral Infections
Set type: virus perturbation
Association: gene-virus associations by differential expression of gene following viral infection
Measurement: gene expression by microarray

Increased expression (300):
FCSK, SASH3, TPGS2, PRR7, TSTD1, GAST, CCDC191, CYP7A1, RFX4, CDK11B, CYP4A11, TONSL, LUZP1, BIN2, TLNRD1, LDLRAD3, HMG20B, HOXB6, LTB4R, PCK2, POLR2K, PDPN, ZNF564, CMC1, SLC44A3,
ZNF621, PFKFB2, MBD3L1, SLC13A1, OTOP1, SELENOO, TMCC2, TMEM68, AP5B1, RSPH10B, SERHL2, DDX10, GALNT6, TNFSF14, FRZB, ST8SIA6, UBL7, MCTS1, LOC728323, MPP4, DLX6-AS1, CUTA, OR4B1, TMA7, PRKAB1,
DSTN, SMAD6, HIKESHI, ZSWIM1, HDC, MPPED1, ISY1, LRRC40, ZNF610, AGFG2, NUDT16, HPS6, SLC41A3, NLRP12, SEPTIN11, SFPQ, MAGEA11, SLC39A3, LOC100288152, AMBN, USP20, MAPK11, PIF1, CUL9, PIGQ,
VNN1, SHFL, HDIP1, METTL25, ANAPC15, FAM174A, TXNDC17, SLC52A2, KLRC3, ZNF76, OR5P3, LIPF, AKR1A1, DPYS, ADGRF1, LRRC46, C5, AP2B1, LMX1B, UNGP2, PIGZ, ATP6V1B1, OR12D2, CSHL1, HSH2D,
ASPA, MMP7, VCF2, BAHCC1, PCDH19, OSGEPL1, COX6B1, CALR, DUSP12, SEC22C, EPCAM, ADRA2B, MMP16, LOC100131581, FXR2, MCOLN2, TFIP11, LOC388210, ZNF137P, NWD1, MUC19, PPTC7, MCM4, APOBEC3B, SNCAIP,
SYT14, PYGO1, ETFA, MCMDC2, GARIN5A, AXL, TMEM37, UBE3D, ATP5MGL, OR6T1, CCL23, MIF, FBXW11, IP6K2, RUFY3, SSH3, DDOST, CHCT1, DCDC2, L3MBTL4, C2CD4B, BMP10, OSTM1, SLC35F4, KRTAP4-11,
ADAMTS8, PFKP, PGRMC2, PTPRQ, GPR19, GABBR2, MIDEAS, CDC34, MAMDC4, AASDH, IFNAR2, COMTD1, SNRPE, EIF3C, GNG2, TRMT2B, NDUFAF5, SMTN, TRAPPC10, TCTN3, KIF17, PALM2AKAP2, TWSG1, ZBTB7B, SPEM1,
MINDY2, PRH1, STX5, SUSD3, TMT1B, C1orf74, METTL16, DCAF7, CCP110, NUAK2, CNPPD1, PAFAH1B2, NEU4, PSG1, CD302, MED29, KIF2C, TMEM234, MAPKAPK2, SLC15A3, KDM8, FAM185A, USF1, DPP9, MFN1,
LLGL2, LOC100505776, GUCY2C, FAM133A, MED26, RASD2, CCT8L2, PABPC1L, RFX2, WNT7A, H4C5, WDR90, LOC401320, H2BC17, CEP164, SLC14A2, PSMA1, CCDC88A, CTSO, WDR12, FAM114A2, TAAR8, NCF2, CENPO, AFAP1-AS1,
SLC25A6, COL20A1, NGRN, CFHR5, NMUR1, HRK, CA1, DANCR, CPLX2, MARVELD1, E2F4, NBAS, CCDC14, KLHL10, PDXDC2P-NPIPB14P, NEFL, CORO6, MSRB1, DPM3, TNFSF15, MMP15, ADH5, TMEM250, H2BC5, SPTA1,
FPR1, PRMT6, TLR2, MMP11, KCNG1, ZMAT4, ROBO1, POU2AF3, MAGEA3, AZI2, NR1I2, C2orf72, TEKT4, GSTA4, OR4P4, HNRNPU, CIBAR2, GJA3, TUBB4A, CDH20, CXCL14, HSFY1, LOXL1, SLC27A3, ZNF678,
GPR82, SLC16A9, BPIFC, ERGIC3, TTTY4, RCN1, LINC01565, SDHAF1, PTS, ATAD1, SGSH, SCD, B3GAT1, TYSND1, FEM1C, MKNK1, ARF5, FLOT1, GLUL, CA14, FBRS, OR7C2, ASTN1, ULBP2, GIMAP2

Decreased expression (300):
SLIT3 ANXA13 SREBF1 HOXB2 TBCB AFG2B SLC25A20 DRAP1 TNNT2 VIP TNFRSF10B STC1 CCDC90B TNS3 SPRR2A RNPEPL1 NDUFV1 LRRC15 RAB10 YIPF6 TBC1D3P5 LPAR3 TUBA1B ART3 CNIH2
DSCR9 ANXA2P3 SLC25A28 RNF8 CYC1 C2CD4A RGS2 CIBAR1 INSL6 FSD2 ANKRD13D ZNF697 DDX17 TOP1 ZNRF3-AS1 LOC100130560 EDN1 RGS9 RPS6KA2 POLRMT STARD4 ST3GAL3 SNAI1 HK2 NOX3
ASB15 UTP14A SORD PPP1R21 CYBRD1 RECQL5 RUNX1-IT1 SIGLEC15 SEPHS1 NPHS2 IFNA2 GGCX DEFA5 SERPINA7 ZNF706 POMC LOC284837 GPR15 HOXA7 APLP2 CHRNA10 LYZL1 ZDHHC8 PANK4 SH2D3A
SLC4A1 NEK2 SYN2 SLC4A5 NRTN BCL2L11 THBD VAX2 INO80C HSP90AB6P NADK TPO NR3C2 KLHL23 EPHA2 MBTD1 CDC37 DNAJC21 ZNF419 PROX1 GAFA1 FUT4 C4BPA ZNF814 SELENOI
RHPN2 PUS7 CRMP1 RALGAPB GNAT1 ARHGAP45 DNTT NIPSNAP2 NUP43 DSTYK PPT1 SLC35E4 ZFP42 DIABLO RPL31 OGFOD2 KYNU FMC1 TIMM44 LOC100287166 GRPR GABARAPL3 FAM50B RBPMS2 C17orf100
PCBD2 SLC35C1 ADTRP EXOC3L2 AGRP H3C2 PARD6B MAP2 FIBIN TAF5 MS4A5 CDC42BPB CCDC102A CYP21A2 SPINK1 SPAG4 CRYM CFL1 AKR1B10 MOV10 ID2 CIB1 IP6K1 THAP9-AS1 GALNT2
ERLIN1 SCAF4 DLK2 REX1BD ZNF502 LINC02897 TSLP BARX1 USP16 PCDH15 MTX2 PCDHA4 INTS6 CAP1 GTF2I TIMELESS CAPN14 KRTAP19-3 AGXT EXTL3 WDR19 GDAP1 CRTC3 OPN1LW MRPL38
ARHGEF9 CYP17A1 ARFIP2 KCNA4 RENBP IGHA1 PEPD THOC2 LINC03122 FKBP2 PCF11 MALSU1 RPUSD1 NRG3 DHX38 KCNJ14 ZNF714 DOK5 IGLL1 EGLN1 LOC646482 PTGR1 PBX1 PHF3 SNHG9
MYO5B HPD PLD4 JPT2 TPRKB NME7 AKR1C1 SARS1 GARRE1 BCL7B PRSS1 SRSF4 PTPRD CDK12 MORF4L2 CST11 EIF1AY SAR1B GRIA2 SSR1 CRYZL1 RRAGC SATB1 VAV2 CCDC59
ACTC1 SULT2B1 VPREB1 MCM8 USP44 THYN1 FUBP1 CENPK CENPL SLC5A3 AGER RAI14 OR9G4 DLGAP3 KCTD5 HERPUD2 ABHD14B G6PD MRPS18B NOTCH1 AKAP19 NR1D1 SNCAIP-AS3 DEXI TRIM9
STK24 MIR9-1HG MSH5 TJAP1 OR8H2 PPP2R2B FBXO41 TRAPPC1 RIMBP2 TEX56P LOC440434 ZNF222 SNX5 OSBP EHD1 SANBR VPS13A TRIM69 KRTAP4-2 ZNF664 MAPK8 GRAMD4 DDX49 NSMCE3 SYBU
H4C2 SSR4 VWA8 DIRAS3 WDR64 TMC7 UBQLN2 MEX3D VPS35L GPBP1 SLC39A5 SRD5A2 OR10Z1 MAP3K11 SOAT2 SFTPB ZNHIT2 PPP1R3F MIR23AHG POLR3GL NHSL1 APOOL PLEKHA1 GTPBP6 SELENBP1

Gene set: icSARA deltaORF6_0Hour_23365422_GSE33267
Study: GSE33267
Link: http://www.ncbi.nlm.nih.gov/geo/query/acc.cgi?acc=GSE33267
